BRD-K08109215_I-BET_HA1E_24_h_0.04_um
Homo sapiens, Harmonizome dataset LINCS L1000 CMAP Signatures of Differentially Expressed Genes for Small Molecules

Set type: small molecule perturbation
Association: gene-small molecule associations by differential expression of gene following small molecule perturbation
Measurement: gene expression by L1000 assay

Increased expression (17):
1060P11.3, C14orf132, CADM1, CLDN10, CP, DAPK1, ENPP1, HLA-DQA1, OXA1L, PCDH9, PLEKHM1, RPL39L, SCGB2A1, VDAC1, VTCN1, WFS1, WT1

Decreased expression (49):
ACAA1, ANPEP, ANXA3, AQP1, AXL, AZGP1, BPHL, CA2, CCL2, CFD, COPS7A, COTL1, CRYBG1, CXCL14, DKK1, DRAM1, DST, EMG1, EMP3, FABP7, FCGR1BP, FOSL1, GATM, GBP1, GSTA1,
HLA-DQB1, HOPX, IFIT1, IL32, ISG15, KRT14, KRT17, LOX, MAFF, MT1E, MT1F, MT1M, MYBPC1, NIBAN1, PCOLCE2, POSTN, PTPRC, S100A2, SFRP1, SLC15A2, SLC4A4, TNFAIP3, TNFAIP6, XPO7
